Gene set: PCYT1A
Organism: Homo sapiens
Source: Harmonizome dataset CM4AI KOLF21J CRISPRi Gene Perturbation Atlas
Set type: gene perturbation
Association: gene-gene perturbation associations by differential expression of gene A following perturbation of gene B
Measurement: gene expression by RNA-seq
phosphate cytidylyltransferase 1, choline, alpha.  (NCBI Entrez Gene Database, 5130)

Increased expression (233):
SCN2A, SPI1, LTBP2, PDCL2, CFAP54, FNDC1, TMEM221, SCN10A, CCDC183, MAB21L3, AGPAT4, CALHM2, BTC, DUSP15, PCDHB12, P2RY8, TMEM272, NAP1L5, ADRA2A, NUTM2G, BCO1, MYO16, GSG1, PENK, RHOXF2,
CXorf58, FOXI3, PDCL3, SLC6A2, SLC5A7, USH1G, GPR75, CLEC12A, IL4I1, STKLD1, XPNPEP2, NDRG1, ZACN, NAPSA, MYO7A, PIGZ, LRRD1, FAM180A, MS4A4A, TUBB8, RSPO3, GABRA2, GABRA1, ZNF792, SENP2,
PTGER3, TDRKH, TMEM217, LCN10, MOGAT3, HEXIM2, NUDT7, NPSR1, SPINK1, PGAM2, PGAM4, SIRPB1, SGPP2, CCDC62, CCNO, GJB3, LRRC52, AIFM3, PTH2, TTLL2, MSANTD7, ACTA2, RHCE, TCERG1L, SPRR2F,
GIPR, NEURL3, NEDD4, IFIT1B, MYL10, ZNF441, LITAFD, ZNF221, MGAT4D, LOC122526780, GREP1, CPHXL, DUSP29, CFAP157, CCDC163, ANGPTL8, H3-5, TMOD4, CD300LF, MYH2, TBX10, PRDM7, PTGDR2, LGALS7B, STAM,
CCDC17, CFAP99, PTPRE, POMC, PCDHA6, ACTL10, ATP13A4, ZNF597, GOLGA7B, GGACT, HNF1A, SOAT2, VCX3B, GTSF1, AASDHPPT, TMEM179, NPFF, FAM186A, APOBEC4, SLC45A2, BHLHA9, FPR2, NUDT18, TRIM29, CYP2C18,
ASTN1, GCOM1, ANKRD63, TIGD3, LRRIQ3, C2orf66, MAP3K19, SLC52A1, C11orf16, KLHL6, GSTT2B, CST6, AGR3, AGR2, SCGB2A1, HSPB2, CHAC2, GBA3, CCDC157, ZNF132, SMKR1, CLDN34, C22orf42, MUC16, ZHX3,
PIP, PLA2G12A, TRIM7, C1orf105, KCNA7, CASQ1, CCDC70, SMPD1, DRC1, BTG4, TG, RIPPLY2, C8G, ISL2, LPAR1, TEX19, KLK14, COL6A5, NTF4, TEX12, KLK6, SAMD5, TBX2, GCNT3, COL15A1,
ABCA4, LHX6, ALDH8A1, ENG, CTAG2, SPDEF, KRTAP13-4, R3HDML, MRGPRX3, C5orf46, ITIH2, INTS3, PTK6, OXT, SBF2, PRDM13, BMP3, BMP5, GALR2, AIPL1, HBEGF, CHRNB2, ASCL2, CEP72, ACKR1,
TRPM3, FAM25G, PSORS1C2, FGF17, FSTL3, CARNS1, FUT5, JPH2, SLC24A1, CD8A, ANKRD2, SAP25, AGBL4, CSTF3, TMEM45B, SYTL2, NDUFAF5, UPP2, SERTM1, FUBP3, MLXIP, RAB22A, TRAF5, ZNF264, RPS6KA2,
PRDM4, ZMYND11, PIR, IARS2, PKIA, KTN1, GPRC5C, STX1A

Decreased expression (123):
BAIAP2L2, YARS1, ADCK5, RPL34, POU2AF3, SPTBN5, DCDC1, ZHX1, PRRG2, SCUBE3, ZNF793, CCR10, SCML1, ANKRD44, PARD3B, CDH6, GRHL1, METRNL, ABCC9, TMPRSS11D, TNNT2, ASNS, MYO1H, LNX2, HSBP1L1,
GPR20, SWI5, NNT, TNFSF9, GCSH, GJA4, NDUFS2, RHBDL2, ZNF442, CASZ1, ATP5PF, PNMA8B, CZIB, ZNG1A, MARCHF9, DYNC2I2, CIMAP3, RHNO1, AP3B2, THOC1, LBHD1, GAPDHS, DNAI2, IZUMO1, GGT1,
TSGA10IP, ACTA1, RPL13, ARHGEF38, CPAP, CFAP57, GJC3, KDM8, SMIM24, CLRN1, AP2A2, GABRD, SPATA32, RORA, IFI16, SEC11A, ENTPD3, ANKFN1, RASGRP2, PLA2G7, ADGRL4, RBPJL, BLOC1S1, UBXN10, HSPD1,
TRHR, KLK13, PCDH10, PCYT1A, PUS1, TIMM10B, FAM161B, RAMP3, PAIP2, ANGPTL4, SPAG6, CIB1, GOPC, CD8B, CCDC71L, APCDD1, C9orf72, GTF3C4, NUCB2, SEMA3B, SAMD14, ICAM1, PLK3, TRIL, GSTM2,
ANO8, SPIN4, PEBP1, ALDH9A1, RDH14, SH3BP5, CCDC169, YKT6, ZBTB41, PPID, UTP4, NDUFB4, EIF2AK1, LRRC1, DPF1, SRSF3, LDAF1, ALG9, PSMB5, NCKAP5L, PRPSAP1, MZF1, KLHL4
